Trametinib_NCI-H460
Homo sapiens, Harmonizome dataset Tahoe Therapeutics Tahoe 100M Perturbation Atlas

Trametinib perturbation in NCI-H460 cell line (Tahoe Therapeutics)

Set type: drug perturbation
Association: gene-drug perturbation associations by differential expression of gene following drug perturbation
Measurement: gene expression by RNA-seq

Increased expression (100):
- AGTPBP1 (ATP/GTP binding carboxypeptidase 1)
- COL5A2 (collagen type V alpha 2 chain)
- PM20D1 (peptidase M20 domain containing 1)
- SAMD4A (sterile alpha motif domain containing 4A)
- GBE1 (1,4-alpha-glucan branching enzyme 1)
- MYOF (myoferlin)
- EEF2 (eukaryotic translation elongation factor 2)
- COL8A1 (collagen type VIII alpha 1 chain)
- PALLD (palladin, cytoskeletal associated protein)
- TRIO (trio Rho guanine nucleotide exchange factor)
- TXNRD1 (thioredoxin reductase 1)
- MAP7 (microtubule associated protein 7)
- SPTBN1 (spectrin beta, non-erythrocytic 1)
- HERC4 (HECT and RLD domain containing E3 ubiquitin protein ligase 4)
- IGF1R (insulin like growth factor 1 receptor)
- FLRT2 (fibronectin leucine rich transmembrane protein 2)
- BASP1 (brain abundant membrane attached signal protein 1)
- PDLIM5 (PDZ and LIM domain 5)
- CD109 (CD109 molecule)
- ABLIM1 (actin binding LIM protein 1)
- ZEB2 (zinc finger E-box binding homeobox 2)
- CLIP1 (CAP-Gly domain containing linker protein 1)
- SPAG9 (sperm associated antigen 9)
- OLFML2A (olfactomedin like 2A)
- DGKD (diacylglycerol kinase delta)
- NPM1 (nucleophosmin 1)
- EEF1A1 (eukaryotic translation elongation factor 1 alpha 1)
- EXT1 (exostosin glycosyltransferase 1)
- MYPN (myopalladin)
- XYLT1 (xylosyltransferase 1)
- CREB5 (cAMP responsive element binding protein 5)
- UBC (ubiquitin C)
- KIF16B (kinesin family member 16B)
- WARS1 (tryptophanyl-tRNA synthetase 1)
- LRRFIP1 (LRR binding FLII interacting protein 1)
- EZR (ezrin)
- NFX1 (nuclear transcription factor, X-box binding 1)
- ATXN1 (ataxin 1)
- CTNNA1 (catenin alpha 1)
- NTN4 (netrin 4)
- CTIF (cap binding complex dependent translation initiation factor)
- HSP90AB1 (heat shock protein 90 alpha family class B member 1)
- RPL3 (ribosomal protein L3)
- LMNA (lamin A/C)
- PLEKHA5 (pleckstrin homology domain containing A5)
- TBXT (T-box transcription factor T)
- FLNA (filamin A)
- ZFHX3 (zinc finger homeobox 3)
- DST (dystonin)
- RABGEF1 (RAB guanine nucleotide exchange factor 1)
- HSP90AA1 (heat shock protein 90 alpha family class A member 1)
- RHOB (ras homolog family member B)
- P3H2 (prolyl 3-hydroxylase 2)
- ERC1 (ELKS/RAB6-interacting/CAST family member 1)
- SCD (stearoyl-CoA desaturase)
- TGFBI (transforming growth factor beta induced)
- MYH9 (myosin heavy chain 9)
- HSPA8 (heat shock protein family A (Hsp70) member 8)
- MFSD12 (major facilitator superfamily domain containing 12)
- EIF3A (eukaryotic translation initiation factor 3 subunit A)
- ANK3 (ankyrin 3)
- SORBS2 (sorbin and SH3 domain containing 2)
- HNRNPU (heterogeneous nuclear ribonucleoprotein U)
- ACTG1 (actin gamma 1)
- UGDH (UDP-glucose 6-dehydrogenase)
- GALNT2 (polypeptide N-acetylgalactosaminyltransferase 2)
- MPP2 (MAGUK p55 scaffold protein 2)
- ANXA1 (annexin A1)
- ENO1 (enolase 1)
- B2M (beta-2-microglobulin)
- STC2 (stanniocalcin 2)
- AOPEP (aminopeptidase O (putative))
- SYNE2 (spectrin repeat containing nuclear envelope protein 2)
- PHLDB2 (pleckstrin homology like domain family B member 2)
- CD55 (CD55 molecule (Cromer blood group))
- HNRNPA1 (heterogeneous nuclear ribonucleoprotein A1)
- LGALS3 (galectin 3)
- SPTAN1 (spectrin alpha, non-erythrocytic 1)
- CHSY3 (chondroitin sulfate synthase 3)
- AHNAK (AHNAK nucleoprotein)
- DISP1 (dispatched RND transporter family member 1)
- AHNAK2 (AHNAK nucleoprotein 2)
- PRR5L (proline rich 5 like)
- PDE3A (phosphodiesterase 3A)
- DNAJC5 (DnaJ heat shock protein family (Hsp40) member C5)
- MGST1 (microsomal glutathione S-transferase 1)
- SFTPA2 (surfactant protein A2)
- PDE1A (phosphodiesterase 1A)
- IGFN1 (immunoglobulin like and fibronectin type III domain containing 1)
- ANXA2 (annexin A2)
- GFPT2 (glutamine--fructose-6-phosphate transaminase 2)
- PCDH15 (protocadherin related 15)
- OXSR1 (oxidative stress responsive kinase 1)
- LSAMP (limbic system associated membrane protein)
- NEK7 (NIMA related kinase 7)
- ABL2 (ABL proto-oncogene 2, non-receptor tyrosine kinase)
- SQSTM1 (sequestosome 1)
- DYNC1H1 (dynein cytoplasmic 1 heavy chain 1)
- RPS4X (ribosomal protein S4 X-linked)
- PTEN (phosphatase and tensin homolog)

Decreased expression (100):
- EFNA5 (ephrin A5)
- PSD3 (pleckstrin and Sec7 domain containing 3)
- CDH11 (cadherin 11)
- ADAMTS6 (ADAM metallopeptidase with thrombospondin type 1 motif 6)
- CDH13 (cadherin 13)
- CXCL8 (C-X-C motif chemokine ligand 8)
- PITPNC1 (phosphatidylinositol transfer protein cytoplasmic 1)
- NPAS2 (neuronal PAS domain protein 2)
- PDE4D (phosphodiesterase 4D)
- SEMA3A (semaphorin 3A)
- EPB41L3 (erythrocyte membrane protein band 4.1 like 3)
- NRCAM (neuronal cell adhesion molecule)
- MAML3 (mastermind like transcriptional coactivator 3)
- DOCK4 (dedicator of cytokinesis 4)
- GDA (guanine deaminase)
- HSP90B1 (heat shock protein 90 beta family member 1)
- NAMPT (nicotinamide phosphoribosyltransferase)
- PTPN12 (protein tyrosine phosphatase non-receptor type 12)
- SPOCK1 (SPARC (osteonectin), cwcv and kazal like domains proteoglycan 1)
- STC1 (stanniocalcin 1)
- GAPDH (glyceraldehyde-3-phosphate dehydrogenase)
- DCBLD2 (discoidin, CUB and LCCL domain containing 2)
- MCL1 (MCL1 apoptosis regulator, BCL2 family member)
- PLCB1 (phospholipase C beta 1)
- HSPA5 (heat shock protein family A (Hsp70) member 5)
- COL4A5 (collagen type IV alpha 5 chain)
- TFPI2 (tissue factor pathway inhibitor 2)
- AGAP1 (ArfGAP with GTPase domain, ankyrin repeat and PH domain 1)
- SRGAP1 (SLIT-ROBO Rho GTPase activating protein 1)
- COL4A6 (collagen type IV alpha 6 chain)
- SERPINE2 (serpin family E member 2)
- TBC1D8 (TBC1 domain family member 8)
- RTN1 (reticulon 1)
- FN1 (fibronectin 1)
- PHLDA1 (pleckstrin homology like domain family A member 1)
- PYGL (glycogen phosphorylase L)
- SLC38A2 (solute carrier family 38 member 2)
- TFPI (tissue factor pathway inhibitor)
- BMERB1 (bMERB domain containing 1)
- GRAMD1B (GRAM domain containing 1B)
- PCBP3 (poly(rC) binding protein 3)
- MCTP1 (multiple C2 and transmembrane domain containing 1)
- NHSL1 (NHS like 1)
- FNDC3A (fibronectin type III domain containing 3A)
- TMSB10 (thymosin beta 10)
- GLIS3 (GLIS family zinc finger 3)
- AP1S3 (adaptor related protein complex 1 subunit sigma 3)
- FNDC3B (fibronectin type III domain containing 3B)
- DOCK5 (dedicator of cytokinesis 5)
- CTSC (cathepsin C)
- RPL35A (ribosomal protein L35a)
- BIRC6 (baculoviral IAP repeat containing 6)
- AVL9 (AVL9 cell migration associated)
- CNOT2 (CCR4-NOT transcription complex subunit 2)
- MDM2 (MDM2 proto-oncogene)
- CXCL1 (C-X-C motif chemokine ligand 1)
- RPLP1 (ribosomal protein lateral stalk subunit P1)
- ELL2 (elongation factor for RNA polymerase II 2)
- SPRED2 (sprouty related EVH1 domain containing 2)
- CTNND2 (catenin delta 2)
- DPYD (dihydropyrimidine dehydrogenase)
- TPT1 (tumor protein, translationally-controlled 1)
- SMOC1 (SPARC related modular calcium binding 1)
- WWTR1 (WW domain containing transcription regulator 1)
- PRKAA2 (protein kinase AMP-activated catalytic subunit alpha 2)
- DPP10 (dipeptidyl peptidase like 10)
- MFF (mitochondrial fission factor)
- FTH1 (ferritin heavy chain 1)
- NALF1 (NALCN channel auxiliary factor 1)
- SLC2A13 (solute carrier family 2 member 13)
- VCL (vinculin)
- NF1 (neurofibromin 1)
- PPFIBP1 (PPFIB scaffold protein 1)
- GLRX (glutaredoxin)
- THSD4 (thrombospondin type 1 domain containing 4)
- IGFBP3 (insulin like growth factor binding protein 3)
- POLR2A (RNA polymerase II subunit A)
- RGS2 (regulator of G protein signaling 2)
- KMT2E (lysine methyltransferase 2E (inactive))
- GPC6 (glypican 6)
- EGR1 (early growth response 1)
- MAP4K4 (mitogen-activated protein kinase kinase kinase kinase 4)
- ERRFI1 (ERBB receptor feedback inhibitor 1)
- PTPRM (protein tyrosine phosphatase receptor type M)
- BRIP1 (BRCA1 interacting DNA helicase 1)
- LIMCH1 (LIM and calponin homology domains 1)
- RAB3B (RAB3B, member RAS oncogene family)
- OSMR (oncostatin M receptor)
- NUFIP2 (nuclear FMR1 interacting protein 2)
- RTN4 (reticulon 4)
- TOP1 (DNA topoisomerase I)
- GOLGA4 (golgin A4)
- WDFY2 (WD repeat and FYVE domain containing 2)
- ANKRD28 (ankyrin repeat domain 28)
- MON2 (MON2 regulator of endosome-to-Golgi trafficking)
- RASSF8 (Ras association domain family member 8)
- PDE1C (phosphodiesterase 1C)
- CDK17 (cyclin dependent kinase 17)
- EPHA4 (EPH receptor A4)
- SLC39A8 (solute carrier family 39 member 8)
